Set: MGS867 Murine age34wk heart angiotensin2 treated v control GSE29145
Species: Mus musculus
Database: Enrichr library SysMyo Muscle Gene Sets
Study: GSE29145
Set type: genes differentially expressed in disease samples or models against controls
Resource: http://sys-myo.rhcloud.com/

Up-regulated or higher (84):
- 1110008E08Rik (RIKEN cDNA 1110008E08 gene)
- 1700018B08Rik (RIKEN cDNA 1700018B08 gene)
- 2900052L18Rik (RIKEN cDNA 2900052L18 gene)
- 4930581F22Rik (RIKEN cDNA 4930581F22 gene)
- 4931429L15Rik (RIKEN cDNA 4931429L15 gene)
- 5830437K03Rik (RIKEN cDNA 5830437K03 gene)
- A630023A22Rik (RIKEN cDNA A630023A22 gene)
- A930016O22Rik (RIKEN cDNA A930016O22 gene)
- Aebp1 (AE binding protein 1)
- Akr1b7 (aldo-keto reductase family 1, member B7)
- Ankrd54 (ankyrin repeat domain 54)
- Apol11b (apolipoprotein L 11b)
- Appbp2os (amyloid beta precursor protein binding protein 2, opposite strand)
- Arhgap22 (Rho GTPase activating protein 22)
- Asb6 (ankyrin repeat and SOCS box-containing 6)
- Atg9b (autophagy related 9B)
- Atp8b3 (ATPase, class I, type 8B, member 3)
- B4galnt4 (beta-1,4-N-acetyl-galactosaminyl transferase 4)
- C87499
- Cacna2d2 (calcium channel, voltage-dependent, alpha 2/delta subunit 2)
- Capn11 (calpain 11)
- Carmil3 (capping protein regulator and myosin 1 linker 3)
- Catsper1 (cation channel, sperm associated 1)
- Cbs (cystathionine beta-synthase)
- Ccdc80 (coiled-coil domain containing 80)
- Ccl17 (C-C motif chemokine ligand 17)
- Cdh22 (cadherin 22)
- Chn2 (chimerin 2)
- Cldn4 (claudin 4)
- Col6a2 (collagen, type VI, alpha 2)
- Col8a1 (collagen, type VIII, alpha 1)
- Crlf1 (cytokine receptor-like factor 1)
- Cysrt1 (cysteine rich tail 1)
- Dcst1 (DC-STAMP domain containing 1)
- Ddx27 (DEAD box helicase 27)
- Dynlt4 (dynein light chain Tctex-type 4)
- E2f1 (E2F transcription factor 1)
- Eps8l3 (EPS8-like 3)
- Fam170b (family with sequence similarity 170, member B)
- Gamt (guanidinoacetate methyltransferase)
- Gata5os (GATA binding protein 5, opposite strand)
- Gm10804 (predicted gene 10804)
- Gm19461 (predicted gene, 19461)
- Gm37336 (predicted gene, 37336)
- Gm42917
- Gm8186 (predicted gene 8186)
- Gpr3 (G-protein coupled receptor 3)
- Gsdma2 (gasdermin A2)
- Hoxb4 (homeobox B4)
- Ifitm10 (interferon induced transmembrane protein 10)
- Kcnj13 (potassium inwardly-rectifying channel, subfamily J, member 13)
- Klrg2 (killer cell lectin-like receptor subfamily G, member 2)
- Lum (lumican)
- Map3k10 (mitogen-activated protein kinase kinase kinase 10)
- Mapk8ip1 (mitogen-activated protein kinase 8 interacting protein 1)
- Mdga1 (MAM domain containing glycosylphosphatidylinositol anchor 1)
- Mefv (Mediterranean fever)
- Mok (MOK protein kinase)
- Muc5ac (mucin 5, subtypes A and C, tracheobronchial/gastric)
- Ncmap (noncompact myelin associated protein)
- Nlrp9b (NLR family, pyrin domain containing 9B)
- Nphs1 (nephrosis 1, nephrin)
- Nppa (natriuretic peptide type A)
- Oc90 (otoconin 90)
- Plscr1l1 (phospholipid scramblase 1 like 1)
- Prima1 (proline rich membrane anchor 1)
- Prss41 (serine protease 41)
- Prss50 (serine protease 50)
- Slc6a7 (solute carrier family 6 (neurotransmitter transporter, L-proline), member 7)
- Smc1b (structural maintenance of chromosomes 1B)
- Spdye4a (speedy/RINGO cell cycle regulator family, member E4A)
- Ssu2 (ssu-2 homolog)
- St8sia5 (ST8 alpha-N-acetyl-neuraminide alpha-2,8-sialyltransferase 5)
- Stac (src homology three (SH3) and cysteine rich domain)
- Tcl1b1 (T cell leukemia/lymphoma 1B, 1)
- Tex101 (testis expressed gene 101)
- Tmem213 (transmembrane protein 213)
- Tmem229b (transmembrane protein 229B)
- Tmprss2 (transmembrane protease, serine 2)
- Tmsb15a (thymosin beta 15a)
- Trim40 (tripartite motif-containing 40)
- Unc45bos (unc-45 myosin chaperone B, opposite strand)
- Wfdc15b (WAP four-disulfide core domain 15B)
- Zfp94 (zinc finger protein 94)
